# Spatially Discrete Signalling Niches GSE153935 1

Organism: Homo sapiens
Source: Enrichr library RNAseq Automatic GEO Signatures Human
Set type: genes differentially expressed between conditions of a GEO RNA-seq study

Up-regulated or higher (250):
MRPS2, UBFD1, TPX2, DPH7, KLHL12, ERGIC2, CCT8, CPNE1, SLC19A1, TM7SF2, ZCCHC18, RNFT1, DPH6, HOXB3, FCRL1, NUP62CL, ATXN7L3, DCK, RNF10, RPA1, GRAMD1A, COMMD10, SELL, NARS2, PSMC6,
CPNE7, GNB5, FASTKD2, CADPS, UBE2E3, GOLT1B, CAPRIN2, TIAL1, TRAF2, ARID2, PSPN, SYVN1, SLC26A6, C1orf74, DENND10, LRBA, ARHGEF17, CCNL2, NOTCH3, ARHGEF18, UBAC2, MTCH2, SRPK1, HELQ, ZNF600,
NFATC1, KIZ, WWP1, FCHSD1, KB-1396H2.2, YEATS4, PHF19, RPP25L, ATIC, CUTA, PPP1R35, ARRDC5, SORD, POU2F2, RCCD1, PRDM8, PJA1, NUDT7, WDR89, RCOR3, C11orf68, TSNAXIP1, ELP1, DPAGT1, DPH5,
FGF11, ANXA9, EPHA4, HIBCH, PMS2, ENOPH1, RRM1, SUSD3, HOXA10, GLRX5, KDM7A, TSPAN5, PMS2CL, CETP, SUPT4H1, OBSCN, CEP131, EIF4G3, SUPT20H, SLC5A3, BICDL1, ATR, CYREN, NPM3, TSPAN2,
LRP12, ANO9, RP11-1277A3.2, FUT8, ARHGEF19, CNIH1, CHST14, AEBP2, GPBP1L1, GPHRB, YJEFN3, PPM1A, CCDC28B, SINHCAF, CENPBD2P, CENPM, SENP3, ZNF227, C9orf40, HDAC3, CTD-2021K4.1, COL19A1, CTC-454I21.3, EIF4A2, RP11-419C5.2,
TMEM131, NCOA3, RGS5, CXCR5, TBL1XR1, STK26, EFCAB13, DLK2, H1-2, SLC39A9, ZNF223, CDK5RAP2, AZIN1, CEP97, DNMT3B, RP11-313P13.4, SLC25A43, SERP1, SPATA24, SMC6, WDHD1, FBXO41, SEC61A1, ASCC3, EIF3E,
SYPL1, ANKRD10, THAP7, CREB3, NEFL, RBM26, EXOG, SPATA2, PIGN, KLHL5, XPO1, MPHOSPH9, DSTNP1, AC241585.1, NMB, MAPK8IP3, CCDC191, EPHX3, STRAP, HACL1, MRPL10, STRBP, RCN2, C1QTNF6, NDUFV2,
RYK, MSANTD2, STAP1, DYNLT3, NDUFAF7, PRKRA, NDE1, NRIP2, RGS14, C16orf95, PTS, UNC119, IL4I1, MOGS, ATOSA, KAT2A, TMEM179B, SPICE1, CCNF, THAP11, NPAT, SNAPC1, ZNF10, PGAM1, ELOVL5,
SNRNP40, UBE2T, CLSTN1, TAB2, SOCS5P4, MINPP1, OSBPL10, RSAD1, C1orf50, RP11-693N9.2, ZSCAN12, TTK, AHSA2P, SLC17A9, NEURL1, SEC14L2, UBE2G1, N4BP3, FCER2, ZKSCAN7, TRAF5, ZC3H12D, UHRF2, PNKP, GPHN,
RP11-64D22.1, IMPDH2, PSMB4, FBXW9, DNAAF2, PHF8, ZNF567, PIKFYVE, GRAMD1C, APOBEC3G, FXR1, MRPL44, TEX9, INPP5F, USP19, SYNGR3, NFYA, POFUT2, KLHL17, INSL3, STAG3, PGM2L1, AMZ2, NUP153, PEX16

Down-regulated or lower (250):
AADACL2, ABCG2, ABL1, ABTB1, AC002310.13, AC013444.1, AC091492.2, ACKR4, ADAMTS8, ADH1B, ADORA2B, AGPS, AGRP, AIF1, AIF1L, ALDH1A1, ALDH2, ALK, ANGPTL5, ANKRD18CP, ANO5, APLP2, APOC1, APOC1P1, APOL4,
ARHGAP18, ARMC3, ASAH1, ASGR1, ATOH8, ATOSB, ATP2C2, B3GNT5, C1orf162, C1QA, C1QB, C1QC, C5AR1, C6orf118, CAB39L, CABCOCO1, CALCB, CASP5, CCDC13, CCDC88A, CCDC89, CCL21, CCL23, CCN5, CD163,
CD68, CDADC1, CFAP299, CFAP73, CFAP90, CFD, CHML, CIDEB, CLDN19, CLEC12A, CLEC7A, CNOT3, CORO2B, CPED1, CPM, CRACDL, CTB-134H23.3, CTSD, CTSL, CTSS, CXCL16, CYBA, DDO, DDX41, DIPK2B,
DLGAP2, DNAAF4, DRC1, DRC2, DYNLRB2, EPB41L3, EPGN, EPM2A, ESR1, FABP3, FABP4, FAM81B, FBP1, FCER1G, FCGR1CP, FCGR2A, FCGR3A, FCGRT, FCHO2, FGD4, FGF18, FLRT3, FREM1, FRMD3, GAA,
GAS2L1, GASK1A, GCHFR, GDAP1, GFRA1, GFRA2, GGTA1P, GGTLC1, GHRL, GKN2, GLDN, GLIPR2, GLUL, GPA33, GPD1, GPSM2, GPX3, GRN, GS1-124K5.12, GSN, HEMGN, HEXIM2, HK3, HLF, HOXD1,
IGSF10, IGSF6, INTS5, IQSEC3, ITLN1, KCNJ16, KCNQ1, KCTD12, KIR2DL1, KL, LAIR1, LDHD, LEPR, LGALS3, LMO3, LPL, LRPAP1, LRRC37A6P, LRRC70, LTA4H, LTK, MAMDC2, MARCO, MCEMP1, MGAM,
MMRN1, MNDA, MRC1, MS4A4A, MS4A7, MS4A8, MT1A, MT1G, MUC4, MYOC, MYZAP, NAP1L5, NCEH1, NCF2, NDNF, NDUFB1, NDUFB4P11, NLRC4, NQO2, NRG3, NUDT16, NUPR1, OSCAR, PAQR5, PCOLCE2,
PHACTR3, PI16, PLA1A, PLBD1, PLCXD3, POGK, PPARG, PPARGC1A, PPT1, PTPRN2, RBP4, RCE1, REEP1, REP15, RETN, RHOT1, RNF128, RP1, RP11-392P7.1, RP11-534L20.4, RP11-717K11.2, RP11-977G19.10, RP13-228J13.6, RRM2B, RSPH1,
SCARA5, SCD, SCEL, SCGB1A1, SCGB3A2, SERPINA1, SGMS1, SHC3, SHTN1, SIGLEC1, SIGLEC7, SLC25A24, SLC2A9, SLC31A1, SLC31A2, SMAD6, SNX10, SORT1, SPI1, SYBU, TADA2B, TCF7L2, THBD, TLDC2, TLR4,
TMEM139, TMEM217, TMEM88, TNFSF13, TNNC1, TNXB, TPM3P6, TPPP, TREM1, TRGV9, TRHDE, TRIL, TSPAN8, TYROBP, UBASH3B, VIT, VMO1, VSIG4, XPA, ZBTB16, ZDHHC11, ZMYND10, ZNF385B, ZNF547, ZXDA

Study: GSE153935
